# Hydrogen Peroxide 784 mouse GSE3078 sample 3598

Organism: Mus musculus
Source: Enrichr library Drug Perturbations from GEO
Set type: genes differentially expressed after treatment with a drug or compound
Resource: http://www.ncbi.nlm.nih.gov/geo/

Up-regulated or higher (235):
Mthfd2, Ppp1ca, Ero1a, Rpl17-ps10, Ccl2, Slc2a1, Dido1, Ei24, Psmb7, Jund, Fosl1, Tagln, Ifrd1, Rps5, Cdkn1a, Uba52, Crip2, Mdm2, Pabpn1, Areg, Psma4, Cebpb, Ampd3, Cdc34, Sgk1,
Gadd45g, Mafg, Ppia, Ereg, Pdk4, Rps26, Psph, Foxq1, Rab33b, Gpi1, Rpl10a, Calr, Bach1, Rps23, Anxa1, Hk2, Ckb, Actb, Bbc3, Nupr1, Rpl17-ps9, 1200016E24RIK, Rpl27a, Rps3, Nfe2l2,
Septin11, Rpl23, Gclc, Gm12481, Srsf5, Atf3, Bax, Gapdh, Nr4a1, Rpl35, Eif5, Slc7a5, Hmox1, Rps6-ps4, Zfand5, Oser1, Rpl23a, Mymk, Mybph, Rpl41, Rpl34, Srxn1, Nme2, Cox8a, Hnrnpdl,
Herpud1, Ddit3, Rpsa, Gadd45b, Ptp4a1, Atp5f1d, Gm6402, Tnnt3, Eif4ebp1, Rplp0, Lmod2, DUSP13, Gsto1, Snhg1, Anxa5, Pgd, Dusp1, Slc25a3, Hax1, Pex12, H3f3b, Dnajb4, Eif4a2, Rpl3, Top1,
Atp5f1b, Rps27l, Gpr137b, Rps3a1, Tob1, Rpl26, Nars1, Rabggtb, Gsta4, Eif3b, Mif, Tuba1b, Phlda3, Cbfb, Actc1, Gas5, Zmat3, Slc3a2, Mak16, Cct3, Selenof, Tnni1, Fgfrl1, Uba1, Rpl38,
Fam162a, 6820431F20Rik, Ckm, Nfil3, Nudcd2, Ptgr3, Psmd14, Rps2, Ccn2, Ppp1r15a, Tnfsf9, Rplp1, Tceal9, Rpl8, Gadd45a, Atp6v0c, Ptgs2, Ube2n, Aldoa, Xirp1, Azin1, Rpl31-ps17, H19, Rps11, Rpl28,
Mllt11, Gars1, Rpl19, Hsp90ab1, Aen, Fhl1, Chac1, Sesn2, Gm10335, Sgca, Rps16-ps2, Kansl2, Rpl22l1, Chchd2, Acta1, Zfp622, Rps14, Tcp1, Ccng1, Cox6c, Rnf181, Neat1, Abhd4, Pkm, Smdt1,
Fth1, Ftl1, Txnrd1, Gm5805, BC094435, Chchd2l2, Rplp2, Mdh2, Rps17, Tnnc1, Myc, Prdx6, Rps27rt, Nfkbia, H1f2, Sqstm1, Rpl37a, Gclm, Trp53inp1, Epha2, Vcp, Gdf15, Basp1, Rhob, Tgif1,
Eef2, Tnnt2, Rps28, Gm8225, Ndufa1, Ubb-ps, Osgin1, Rps15, Pomp, Rps18, Mylpf, Ddit4, Gabarapl1, Pfkm, Esd, Tmbim4, Gstp1, Plk2, Tuba4a, Itgb1bp2, Btg2, Ubc, Tnnc2, Eno1b, Ak1,
Hspb1, Actn3, E2f6, Slc19a2, LOC100503055, Gm13363, Atf4, Mt1, Fau, Asb5

Down-regulated or lower (365):
Fscn1, Col1a1, Ccdc80, Hoxa10, Ssr3, Capn2, Rad21, D17H6S56E-5, Slc4a7, Amotl2, Ankrd1, Cnn3, Has2, Pls3, Gm10221, Fkbp3, Srebf1, Spry1, Myog, Ehmt2, Rb1, Zfp36l1, GM19558, Mxra8, Cks2,
Vasp, Gm11847, Hectd1, Polr2a, Agl, Lrp10, Lypla1, Nopchap1, Atp5po, Col1a2, Dipk2a, Actr2, Six1, Pygo2, F2r, Ccna2, Tubb2b, Amfr, Pdlim2, Plk1, Jup, Crip1, Hnrnpk, Snrpe, Celf2,
Gdi1, Sptan1, Ugcg, Tnni2, Eno3, Hmgn2-ps1, G0s2, Ubr5, Septin7, Arl1, Alyref, Hadha, Pimreg, Arl2bp, Ints6, Cpne3, Scamp1, Pdpn, Lamtor5, Mki67, Itm2c, Igfbp4, Nab2, Sdhc, Gm19579,
Fh1, Maged1, Cnep1r1, Cdc42ep1, Ube2c, Ndufv2, Flnb, Get3, Cdkn2d, Ndufs7, Gm12508, Egr1, Ndufa6, Nutf2, Gps1, Thbs1, Phldb2, Gm4076, Ckap5, Calm1, Tspan14, Hnrnpa3, Dad1, Ugdh, Eef1b2,
Fzd2, Mmp14, Eif4g2, Gm3150, Hsp90b1, Postn, Cenpa, Actr3, Flna, Tenm3, Lrrn1, Kpna2, Pacs2, Dynlrb1, Mpv17, Smc2, Mrps21, Smc4, Nudt21, Msln, Qki, Mef2c, Ly6c1, Rhoq, Hmgb2,
Rwdd1, Ptma, C1qtnf3, Macf1, Prss23, Dek, H2az1, Manf, Rbms1, Cks1b, Rpl11, Myh9, Nptn, Cdh11, Scd2, Nudt4, Peg3, Sucla2, Emp3, Hspg2, Xist, Wls, Tuba1a, Capza1, Col5a1,
Ube2d1, Cd200, Sar1b, Edem3, Cavin2, Septin9, Myl6, Tmx1, Ywhaz, Tm4sf1, Vps35, Ndufb5, H1f0, Pdgfrb, Btg1, Ext1, Dusp6, Pip4p2, Msn, Scd1, Cenpc1, Btf3, Tmed2, Dnajb1, Rpl39,
Tmem123, Sun2, Tusc3, S100a10, Tmem126a, Ifitm2, Suclg1, Gsn, Rpl7l1, Cxxc5, Actg1, Irs1, Hmgb1, Sem1, Tceal8, Ndufs2, Sh3bgrl, Rhoa, Adcy7, Prkar1a, Rpl22, Atp13a3, Srsf9, Hnrnpu, Hnrnph2,
Rps15a, Sdc2, Mbnl1, Fis1, Lpp, Hnrnpul1, Tcf12, Atp5mf, Uqcrc2, Arfgef1, Fbn1, Birc5, Ccn1, Cast, Unc5b, Rheb, Ube2w, Mdh1, Vapa, Lrp1, Islr, Pgam1, H2ax, Arpc4, Calm2,
Eif1, Slc38a2, E2f8, Inpp5j, Ect2, Clic1, Hnrnpa2b1, Lbr, Cd9, Wdr87, Col3a1, Clint1, Ccn4, Kif5b, Ndufc2, Hes1, Anp32b, Myod1, Ago2, Cltc, Ndufv3, Csde1, Ap2m1, Pitx2, Idi1,
Hmgcs1, Rnd3, Cnot1, Erdr1x, Pttg1, Thbs2, Fn1, Rps6-ps2, Ttn, Ell2, Atp5mk, Mylip, Adam9, Gas1, Pdlim4, S100a13, Morf4l2, Morf4l1-ps1, Ppp1cb, Cbx6, Emp1, Map7d1, Srp68, Bmp4, Cd99,
Aqp5, Dync1li1, Sox11, GM19420, Ajuba, Olfml2b, Svil, Sat1, Tgfb1i1, Uba3, Ndufb10, Gm14419, Tgfb3, Tuba3a, Picalm, Man2a1, Ctdnep1, Cav1, Hrc, Col5a2, Tpm4, Dmac1, Phlda1, Fam117a, Idh1,
Scpep1, Pkig, Elob, Hmgn1, Socs5, Mospd1, Wnk1, Tjp1, Gpx8, Igfbp5, Pdcd5, GM20253, Tln1, Srsf1, Sppl2a, Pnrc2, Anln, Ivns1abp, Ank, Naca, Popdc3, Lrrc58, B2m, Lmo7, Myl1,
Ctnna1, Taf9-ps, Lasp1, Rcn1, Mlf2, Col6a3, Tm9sf2, Mfge8, Marcks, Grn, Ccng2, Rnf145, Msmo1, Pcolce, Gm2710, Plekhg5, Pbdc1, Cdk2ap1, Irx3, Cnbp, Fst, Slc29a1, Paics, Abracl, Rasa1,
Errfi1, Nelfb, Mest, Wasf2, Sec61g, Rps13, Rbbp4, Spcs3, Igfbp2, Rhbdf1, Ctdsp2, Slc44a2, Fasn, Ddx3x, Pkd2

Study: GSE3078
